Increased sensitivity to low oxygen in K-562, Low oxygen 1.0 %
Homo sapiens, BioGRID ORCS

Phenotypic readout: cell proliferation|gene knockouts show a decreased fitness in low oxygen conditions (1%) compared to high oxygen conditions (21%) after 15 days

Cells: K-562 (Chronic Myeloid Leukemia Cell Line)
Setup: Oxygen Exposure, 15 Days, Low oxygen 1.0 %
Phenotype: cell proliferation
Library: Brunello (human) (CRISPRn, knockout, Cas9)
Format: Pool, negative selection
Genes scored: 20112
Analysis: MaGeCK
Hit criterion: Score.1 (p-Value) <= 6.28e-05
Study: Jain IH (2020), PMID 32259488

Hits (109):
- GLRX5 (glutaredoxin 5): p-Value 2.46e-07
- CLUH (CLUH binding protein of NUMT mRNA): p-Value 2.46e-07
- PDHB (pyruvate dehydrogenase E1 subunit beta): p-Value 2.46e-07
- STARD7 (StAR related lipid transfer domain containing 7): p-Value 2.46e-07
- SOD2 (superoxide dismutase 2): p-Value 2.46e-07
- MPC1 (mitochondrial pyruvate carrier 1): p-Value 2.46e-07
- MCAT (malonyl-CoA-acyl carrier protein transacylase): p-Value 2.46e-07
- DLAT (dihydrolipoamide S-acetyltransferase): p-Value 2.46e-07
- G6PD (glucose-6-phosphate dehydrogenase): p-Value 2.46e-07
- OXSM (3-oxoacyl-ACP synthase, mitochondrial): p-Value 2.46e-07
- NDUFS2 (NADH:ubiquinone oxidoreductase core subunit S2): p-Value 2.46e-07
- NDUFA2 (NADH:ubiquinone oxidoreductase subunit A2): p-Value 2.46e-07
- NUBPL (NUBP iron-sulfur cluster assembly factor, mitochondrial): p-Value 2.46e-07
- NDUFV1 (NADH:ubiquinone oxidoreductase core subunit V1): p-Value 2.46e-07
- METAP1 (methionyl aminopeptidase 1): p-Value 2.46e-07
- NDUFA1 (NADH:ubiquinone oxidoreductase subunit A1): p-Value 2.46e-07
- NDUFS1 (NADH:ubiquinone oxidoreductase core subunit S1): p-Value 2.46e-07
- MECR (mitochondrial trans-2-enoyl-CoA reductase): p-Value 2.46e-07
- ACSL3 (acyl-CoA synthetase long chain family member 3): p-Value 2.46e-07
- CENPO (centromere protein O): p-Value 2.46e-07
- HTRA2 (HtrA serine peptidase 2): p-Value 2.46e-07
- RLF (RLF zinc finger): p-Value 2.46e-07
- FBXL5 (F-box and leucine rich repeat protein 5): p-Value 2.46e-07
- PDHA1 (pyruvate dehydrogenase E1 subunit alpha 1): p-Value 2.46e-07
- SLC25A39 (solute carrier family 25 member 39): p-Value 2.46e-07
- NDUFB7 (NADH:ubiquinone oxidoreductase subunit B7): p-Value 2.46e-07
- NDUFS5 (NADH:ubiquinone oxidoreductase subunit S5): p-Value 2.46e-07
- CS (citrate synthase): p-Value 2.46e-07
- MDH2 (malate dehydrogenase 2): p-Value 2.46e-07
- TIMMDC1 (translocase of inner mitochondrial membrane domain containing 1): p-Value 2.46e-07
- STIP1 (stress induced phosphoprotein 1): p-Value 2.46e-07
- ACAD9 (acyl-CoA dehydrogenase family member 9): p-Value 2.46e-07
- FXN (frataxin): p-Value 2.46e-07
- PRKDC (protein kinase, DNA-activated, catalytic subunit): p-Value 2.46e-07
- NDUFA10 (NADH:ubiquinone oxidoreductase subunit A10): p-Value 7.38e-07
- CHP1 (calcineurin like EF-hand protein 1): p-Value 7.38e-07
- UBAP2L (ubiquitin associated protein 2 like): p-Value 7.38e-07
- FOXRED1 (FAD dependent oxidoreductase domain containing 1): p-Value 7.38e-07
- MTO1 (mitochondrial tRNA translation optimization 1): p-Value 7.38e-07
- NDUFB6 (NADH:ubiquinone oxidoreductase subunit B6): p-Value 7.38e-07
- ATPAF2 (ATP synthase mitochondrial F1 complex assembly factor 2): p-Value 7.38e-07
- SFXN1 (sideroflexin 1): p-Value 7.38e-07
- NOA1 (nitric oxide associated 1): p-Value 1.23e-06
- NAA10 (N-alpha-acetyltransferase 10, NatA catalytic subunit): p-Value 1.23e-06
- NDUFA6 (NADH:ubiquinone oxidoreductase subunit A6): p-Value 1.23e-06
- TBL2 (transducin beta like 2): p-Value 1.97e-06
- TIAL1 (TIA1 cytotoxic granule associated RNA binding protein like 1): p-Value 2.22e-06
- RPUSD3 (RNA pseudouridine synthase D3): p-Value 2.71e-06
- PDE12 (phosphodiesterase 12): p-Value 2.71e-06
- TRIT1 (tRNA isopentenyltransferase 1): p-Value 3.2e-06
- YBEY (ybeY metalloendoribonuclease): p-Value 3.2e-06
- NUDCD1 (NudC domain containing 1): p-Value 3.2e-06
- NDUFA9 (NADH:ubiquinone oxidoreductase subunit A9): p-Value 3.2e-06
- MAFG (MAF bZIP transcription factor G): p-Value 3.69e-06
- UPF3B (UPF3B regulator of nonsense mediated mRNA decay): p-Value 3.69e-06
- NDUFB10 (NADH:ubiquinone oxidoreductase subunit B10): p-Value 3.69e-06
- SAFB (scaffold attachment factor B): p-Value 3.69e-06
- BAZ1B (bromodomain adjacent to zinc finger domain 1B): p-Value 3.69e-06
- NDUFB8 (NADH:ubiquinone oxidoreductase subunit B8): p-Value 3.69e-06
- FASN (fatty acid synthase): p-Value 4.18e-06
- NDUFB4 (NADH:ubiquinone oxidoreductase subunit B4): p-Value 4.18e-06
- RER1 (retention in endoplasmic reticulum sorting receptor 1): p-Value 4.18e-06
- TMEM270 (transmembrane protein 270): p-Value 4.68e-06
- NFE2 (nuclear factor, erythroid 2): p-Value 4.68e-06
- MFN2 (mitofusin 2): p-Value 7.63e-06
- PIGC (phosphatidylinositol glycan anchor biosynthesis class C): p-Value 9.11e-06
- ASF1A (anti-silencing function 1A histone chaperone): p-Value 9.6e-06
- NDUFB9 (NADH:ubiquinone oxidoreductase subunit B9): p-Value 9.6e-06
- DENND2A (DENN domain containing 2A): p-Value 1.3e-05
- NDUFS7 (NADH:ubiquinone oxidoreductase core subunit S7): p-Value 1.3e-05
- ELAVL1 (ELAV like RNA binding protein 1): p-Value 1.3e-05
- BOLA3 (bolA family member 3): p-Value 1.5e-05
- UAP1 (UDP-N-acetylglucosamine pyrophosphorylase 1): p-Value 1.6e-05
- ZBTB7A (zinc finger and BTB domain containing 7A): p-Value 1.8e-05
- RCE1 (Ras converting CAAX endopeptidase 1): p-Value 1.8e-05
- MRM3 (mitochondrial rRNA methyltransferase 3): p-Value 2.14e-05
- HAX1 (HCLS1 associated protein X-1): p-Value 2.14e-05
- NDUFAF7 (NADH:ubiquinone oxidoreductase complex assembly factor 7): p-Value 2.19e-05
- HSPA8 (heat shock protein family A (Hsp70) member 8): p-Value 2.19e-05
- SLC40A1 (solute carrier family 40 member 1): p-Value 2.34e-05
- UROD (uroporphyrinogen decarboxylase): p-Value 2.44e-05
- UPF2 (UPF2 regulator of nonsense mediated mRNA decay): p-Value 2.44e-05
- COQ7 (coenzyme Q7, hydroxylase): p-Value 2.54e-05
- LAP3 (leucine aminopeptidase 3): p-Value 2.58e-05
- XPNPEP3 (X-prolyl aminopeptidase 3): p-Value 2.58e-05
- H4C14 (H4 clustered histone 14): p-Value 2.68e-05
- DPF2 (double PHD fingers 2): p-Value 2.68e-05
- TOMM7 (translocase of outer mitochondrial membrane 7): p-Value 2.78e-05
- TIMCC (TIM double twin CX3C motif chaperone): p-Value 2.83e-05
- EWSR1 (EWS RNA binding protein 1): p-Value 3.37e-05
- GPAT4 (glycerol-3-phosphate acyltransferase 4): p-Value 3.42e-05
- RUNX1 (RUNX family transcription factor 1): p-Value 3.42e-05
- NSUN3 (NOP2/Sun RNA methyltransferase 3): p-Value 4.01e-05
- H4C15 (H4 clustered histone 15): p-Value 4.06e-05
- ACLY (ATP citrate lyase): p-Value 4.06e-05
- FDX1 (ferredoxin 1): p-Value 4.11e-05
- GTPBP3 (GTP binding protein 3, mitochondrial): p-Value 4.14e-05
- GRSF1 (G-rich RNA sequence binding factor 1): p-Value 4.16e-05
- SLC33A1 (solute carrier family 33 member 1): p-Value 4.31e-05
- NDUFC2 (NADH:ubiquinone oxidoreductase subunit C2): p-Value 4.46e-05
- ALDOA (aldolase, fructose-bisphosphate A): p-Value 4.6e-05
- H2AZ1 (H2A.Z variant histone 1): p-Value 4.65e-05
- PFKP (phosphofructokinase, platelet): p-Value 4.75e-05
- NFU1 (NFU1 iron-sulfur cluster scaffold): p-Value 4.9e-05
- HBP1 (HMG-box transcription factor 1): p-Value 4.95e-05
- FDFT1 (farnesyl-diphosphate farnesyltransferase 1): p-Value 5.56e-05
- ACTR5 (actin related protein 5): p-Value 5.74e-05
- NDUFS8 (NADH:ubiquinone oxidoreductase core subunit S8): p-Value 5.98e-05
- FASTKD2 (FASTK mitochondrial RNA regulator 2): p-Value 6.28e-05
